CPC006 THP1 6H-wortmannin-10.0
Homo sapiens, Enrichr library LINCS L1000 Chem Pert

Set type: genes differentially expressed after treatment with a drug or compound
Resource: https://clue.io/

Up-regulated or higher (120):
AAK1, AASS, ABR, ACAD8, ACSL1, ADRA2B, ALDH1L1, ALDH4A1, ALG12, ALPG, ANGPT2, APOE, APOOL, ARFGAP1, ARHGAP12, ATF4, ATP5F1D, ATP6V0A1, ATXN2L, AVIL, BAP1, BCL10, BTN2A2, CALU, CAPN10,
CAPRIN1, CCDC6, CCNA2, CCND2, CDC14A, CDC25C, CHAC1, CLIP1, CPD, CSF3R, CYP2E1, DDX47, DNTTIP2, DPT, DTX2, EI24, EIF4B, ERG, EXOSC4, FGFR2, GALNT3, GART, GGT1, GNAO1, GOLGA2,
GRK6, GTF2H3, H2BC8, HCCS, HDC, HK1, HS3ST3A1, HUNK, HUS1, IFNW1, IL13RA1, IPPK, ITGB3, ITPK1, JAG2, KAT8, KCNMA1, KDM4A, KDM4B, KLHL27, LOX, LOXL1, LSM14A, MAB21L1, MAP7,
MARS1, MISP, MPZL1, MRPL24, MTHFD2, MYO10, NOSIP, NOTCH2, NPAS1, NR0B1, NR0B2, NR2F6, NTRK2, OGT, PDE3B, PGAM1, PHKA1, PIP4K2A, PLA2G2E, PMPCA, PNLIPRP2, PPM1H, PRR14, PSMB5, PTPN13,
PWP1, QARS, RARB, REG1CP, RELB, RNF19A, SLC25A13, ST3GAL6, TAF4, TAFAZZIN, TANC2, TCP10L, TP53, TRIM13, UBR7, WFDC8, ZNF329, ZNF821, ZNF83, ZZEF1

Down-regulated or lower (81):
- ABCF1 (ATP binding cassette subfamily F member 1)
- ABHD2 (abhydrolase domain containing 2, acylglycerol lipase)
- ACAT1 (acetyl-CoA acetyltransferase 1)
- ACBD3 (acyl-CoA binding domain containing 3)
- AKR1C1 (aldo-keto reductase family 1 member C1)
- AKT3 (AKT serine/threonine kinase 3)
- ALDOB (aldolase, fructose-bisphosphate B)
- AOX1 (aldehyde oxidase 1)
- ARHGAP25 (Rho GTPase activating protein 25)
- ARL1 (ARF like GTPase 1)
- ARMC9 (armadillo repeat containing 9)
- ASAP3 (ArfGAP with SH3 domain, ankyrin repeat and PH domain 3)
- ASS1 (argininosuccinate synthase 1)
- ATP5F1C (ATP synthase F1 subunit gamma)
- ATRX (ATRX chromatin remodeler)
- ATXN7L1 (ataxin 7 like 1)
- BATF (basic leucine zipper ATF-like transcription factor)
- BMP1 (bone morphogenetic protein 1)
- BPI (bactericidal permeability increasing protein)
- BTC (betacellulin)
- BTG4 (BTG anti-proliferation factor 4)
- CASP2 (caspase 2)
- CASQ2 (calsequestrin 2)
- CCDC92 (coiled-coil domain containing 92)
- CCNF (cyclin F)
- CD320 (CD320 molecule)
- CD6 (CD6 molecule)
- CD86 (CD86 molecule)
- CD8A (CD8 subunit alpha)
- CEP135 (centrosomal protein 135)
- CEP85 (centrosomal protein 85)
- CFLAR (CASP8 and FADD like apoptosis regulator)
- CGRRF1 (cell growth regulator with ring finger domain 1)
- COBLL1 (cordon-bleu WH2 repeat protein like 1)
- COG7 (component of oligomeric golgi complex 7)
- CPNE6 (copine 6)
- CSRNP2 (cysteine and serine rich nuclear protein 2)
- CSRP2 (cysteine and glycine rich protein 2)
- DEPDC5 (DEP domain containing 5, GATOR1 subcomplex subunit)
- DPP6 (dipeptidyl peptidase like 6)
- DPY19L2P2 (DPY19L2 pseudogene 2)
- DTYMK (deoxythymidylate kinase)
- EED (embryonic ectoderm development)
- EIF2B2 (eukaryotic translation initiation factor 2B subunit beta)
- ESRRA (estrogen related receptor alpha)
- ETV6 (ETS variant transcription factor 6)
- EXOC6B (exocyst complex component 6B)
- FKBP8 (FKBP prolyl isomerase 8)
- FOXO1 (forkhead box O1)
- FPGT (fucose-1-phosphate guanylyltransferase)
- FUBP3 (far upstream element binding protein 3)
- FXR2 (FMR1 autosomal homolog 2)
- G3BP2 (G3BP stress granule assembly factor 2)
- GABRP (gamma-aminobutyric acid type A receptor subunit pi)
- GCNT3 (glucosaminyl (N-acetyl) transferase 3, mucin type)
- GNA12 (G protein subunit alpha 12)
- GOSR2 (golgi SNAP receptor complex member 2)
- GRM2 (glutamate metabotropic receptor 2)
- HADHB (hydroxyacyl-CoA dehydrogenase trifunctional multienzyme complex subunit beta)
- HLA-B (major histocompatibility complex, class I, B)
- HMGCR (3-hydroxy-3-methylglutaryl-CoA reductase)
- HPRT1 (hypoxanthine phosphoribosyltransferase 1)
- IGFBP1 (insulin like growth factor binding protein 1)
- NRAS (NRAS proto-oncogene, GTPase)
- NUDT21 (nudix hydrolase 21)
- PAICS (phosphoribosylaminoimidazole carboxylase and phosphoribosylaminoimidazolesuccinocarboxamide synthase)
- PAPPA2 (pappalysin 2)
- PAX8 (paired box 8)
- PRKACA (protein kinase cAMP-activated catalytic subunit alpha)
- RXYLT1 (ribitol xylosyltransferase 1)
- SCP2 (sterol carrier protein 2)
- SLC35F6 (solute carrier family 35 member F6)
- SLITRK2 (SLIT and NTRK like family member 2)
- TENT4A (terminal nucleotidyltransferase 4A)
- TGFB3 (transforming growth factor beta 3)
- TMEM267 (transmembrane protein 267)
- TNIP1 (TNFAIP3 interacting protein 1)
- TP53BP2 (tumor protein p53 binding protein 2)
- TPM1 (tropomyosin 1)
- YJU2 (YJU2 splicing factor homolog)
- ZNF586 (zinc finger protein 586)
